Organism: Homo sapiens
Source: Enrichr library LINCS L1000 Chem Pert
Set type: genes differentially expressed after treatment with a drug or compound
Resource: https://clue.io/

Up-regulated or higher (77):
- C5 (complement C5)
- UTP14A (UTP14A small subunit processome component)
- KDM4A (lysine demethylase 4A)
- CYP51A1 (cytochrome P450 family 51 subfamily A member 1)
- ERLIN1 (ER lipid raft associated 1)
- HSPA13 (heat shock protein family A (Hsp70) member 13)
- KCNK7 (potassium two pore domain channel subfamily K member 7)
- NOX4 (NADPH oxidase 4)
- HBB (hemoglobin subunit beta)
- CALU (calumenin)
- PAX8 (paired box 8)
- ERG (ETS transcription factor ERG)
- PTK2B (protein tyrosine kinase 2 beta)
- MPP3 (MAGUK p55 scaffold protein 3)
- ALDOB (aldolase, fructose-bisphosphate B)
- TANC2 (tetratricopeptide repeat, ankyrin repeat and coiled-coil containing 2)
- SLC14A2 (solute carrier family 14 member 2)
- HLTF (helicase like transcription factor)
- ESR1 (estrogen receptor 1)
- CCND1 (cyclin D1)
- ITIH4 (inter-alpha-trypsin inhibitor heavy chain 4)
- AP1M2 (adaptor related protein complex 1 subunit mu 2)
- CEP97 (centrosomal protein 97)
- GMFB (glia maturation factor beta)
- AKAP8L (A-kinase anchoring protein 8 like)
- APOA1 (apolipoprotein A1)
- OGT (O-linked N-acetylglucosamine (GlcNAc) transferase)
- P2RY14 (purinergic receptor P2Y14)
- PPIA (peptidylprolyl isomerase A)
- LYRM1 (LYR motif containing 1)
- SNHG20 (small nucleolar RNA host gene 20)
- CTDSP1 (CTD small phosphatase 1)
- CTDP1 (CTD phosphatase 1)
- CYP1A2 (cytochrome P450 family 1 subfamily A member 2)
- HLF (HLF transcription factor, PAR bZIP family member)
- NCR3 (natural cytotoxicity triggering receptor 3)
- MIA2 (MIA SH3 domain ER export factor 2)
- INVS (inversin)
- TALDO1 (transaldolase 1)
- HTR3A (5-hydroxytryptamine receptor 3A)
- MELK (maternal embryonic leucine zipper kinase)
- MAP2K2 (mitogen-activated protein kinase kinase 2)
- HSP90B1 (heat shock protein 90 beta family member 1)
- REEP5 (receptor accessory protein 5)
- HEMK1 (HemK methyltransferase 1, mitochondrial release factors N(5)-glutamine)
- NRXN2 (neurexin 2)
- FN1 (fibronectin 1)
- COL4A3 (collagen type IV alpha 3 chain)
- ERBIN (erbb2 interacting protein)
- KCNJ12 (potassium inwardly rectifying channel subfamily J member 12)
- CAPZA2 (capping actin protein of muscle Z-line subunit alpha 2)
- IMPG1 (interphotoreceptor matrix proteoglycan 1)
- COL11A1 (collagen type XI alpha 1 chain)
- HEBP1 (heme binding protein 1)
- SYNRG (synergin gamma)
- EPOR (erythropoietin receptor)
- AKAP9 (A-kinase anchoring protein 9)
- POLD4 (DNA polymerase delta 4, accessory subunit)
- CLU (clusterin)
- BNC2 (basonuclin zinc finger protein 2)
- APOE (apolipoprotein E)
- LGI1 (leucine rich glioma inactivated 1)
- PHGDH (phosphoglycerate dehydrogenase)
- INHBE (inhibin subunit beta E)
- APBA1 (amyloid beta precursor protein binding family A member 1)
- PPFIBP2 (PPFIB scaffold protein 2)
- RNF34 (ring finger protein 34)
- EP300 (EP300 lysine acetyltransferase)
- CD40 (CD40 molecule)
- CEP68 (centrosomal protein 68)
- ANKRA2 (ankyrin repeat family A member 2)
- CDHR1 (cadherin related family member 1)
- CD44 (CD44 molecule (IN blood group))
- DICER1 (dicer 1, ribonuclease III)
- ATP6V0A1 (ATPase H+ transporting V0 subunit a1)
- COL16A1 (collagen type XVI alpha 1 chain)
- DMWD (DM1 locus, WD repeat containing)

Down-regulated or lower (52):
- AAK1 (AP2 associated kinase 1)
- ABHD2 (abhydrolase domain containing 2, acylglycerol lipase)
- ADCK2 (aarF domain containing kinase 2)
- ADM (adrenomedullin)
- AGPAT1 (1-acylglycerol-3-phosphate O-acyltransferase 1)
- AKR1C3 (aldo-keto reductase family 1 member C3)
- AP3S2 (adaptor related protein complex 3 subunit sigma 2)
- AQP1 (aquaporin 1 (Colton blood group))
- ARHGDIA (Rho GDP dissociation inhibitor alpha)
- ARID5B (AT-rich interaction domain 5B)
- ATP2B1 (ATPase plasma membrane Ca2+ transporting 1)
- ATP6V0C (ATPase H+ transporting V0 subunit c)
- ATXN7L1 (ataxin 7 like 1)
- B4GALT1 (beta-1,4-galactosyltransferase 1)
- BAD (BCL2 associated agonist of cell death)
- BLOC1S1 (biogenesis of lysosomal organelles complex 1 subunit 1)
- BMP1 (bone morphogenetic protein 1)
- CALR (calreticulin)
- CARTPT (CART prepropeptide)
- CCL5 (C-C motif chemokine ligand 5)
- CDC14B (cell division cycle 14B)
- CDC25A (cell division cycle 25A)
- CDKN2D (cyclin dependent kinase inhibitor 2D)
- CETN3 (centrin 3)
- CHI3L1 (chitinase 3 like 1)
- CIB2 (calcium and integrin binding family member 2)
- CLDN7 (claudin 7)
- CLK4 (CDC like kinase 4)
- CNDP2 (carnosine dipeptidase 2)
- CRYZ (crystallin zeta)
- CXCR3 (C-X-C motif chemokine receptor 3)
- DOCK2 (dedicator of cytokinesis 2)
- EHMT1 (euchromatic histone lysine methyltransferase 1)
- EMC7 (ER membrane protein complex subunit 7)
- EPRS1 (glutamyl-prolyl-tRNA synthetase 1)
- EXTL1 (exostosin like glycosyltransferase 1)
- FAM50A (family with sequence similarity 50 member A)
- FBN1 (fibrillin 1)
- FCER1G (Fc epsilon receptor Ig)
- GIPC1 (GIPC PDZ domain containing family member 1)
- GRB10 (growth factor receptor bound protein 10)
- H2BC8 (H2B clustered histone 8)
- HESX1 (HESX homeobox 1)
- HGF (hepatocyte growth factor)
- IQGAP1 (IQ motif containing GTPase activating protein 1)
- NUS1P3 (NUS1 pseudogene 3)
- PHKB (phosphorylase kinase regulatory subunit beta)
- RECK (reversion inducing cysteine rich protein with kazal motifs)
- SPAG7 (sperm associated antigen 7)
- STAT5B (signal transducer and activator of transcription 5B)
- STX4 (syntaxin 4)
- XBP1 (X-box binding protein 1)

Gene set: CPC006 SW948 6H-bay 11-7821-10.0
